Gene list: COPB2
Species: Homo sapiens
Database: Harmonizome dataset CM4AI KOLF21J CRISPRi Gene Perturbation Atlas
Description: coatomer protein complex, subunit beta 2 (beta prime). The Golgi coatomer complex (see MIM 601924) constitutes the coat of nonclathrin-coated vesicles and is essential for Golgi budding and vesicular trafficking. It consists of 7 protein subunits, including COPB2.[supplied by OMIM, Jul 2002] (NCBI Entrez Gene Database, 9276)
Set type: gene perturbation
Association: gene-gene perturbation associations by differential expression of gene A following perturbation of gene B
Measurement: gene expression by RNA-seq

Increased expression (36):
CIMAP3 ERLIN1 CYLD DDR2 JRKL THAP3 SACK1H GRHL3 MALL C16orf95 COX6B2 ABHD14B NBPF14 METTL25B NPIPA5 SLC37A4 NRG1 POU6F1 AAMDC AMIGO2 KLHDC9 TEX11 RINL SLC27A6 KCNJ12
KBTBD3 ZSCAN12 GAS2L3 POFUT2 PLEKHG5 RNF40 RECQL4 CSRNP2 CCDC32 PWWP2A DNAJC9

Decreased expression (49):
NIP7, DCUN1D4, NRBF2, PDCD2, CLPX, FAM53C, NAT14, CAPRIN2, INSIG1, CLEC11A, NOL9, AK6, PES1, SUV39H2, KDR, VANGL2, MED21, SDHAF3, ZNF780B, PIM2, NIPA1, FPGS, POLR2M, TRIP10, WIPF2,
TBC1D22B, MAVS, SLC25A38, RRP1, UBE2Q2, SV2A, TBC1D23, FTL, TPD52L2, GSTP1, MSANTD2, CDCP1, CLN8, PRDM2, ORMDL2, FARSA, SETBP1, MAFG, SEC22C, VPS25, AGPAT1, SDK2, ANXA7, MCUB
